Organism: Homo sapiens
Source: Harmonizome dataset LINCS L1000 CMAP CRISPR Knockout Consensus Signatures
Set type: gene perturbation
Association: gene-gene associations by differential expression of gene A following perturbation of gene B
Measurement: gene expression by L1000 assay

Increased expression (250):
GNAS, TIMM22, S100A8, XIC, CXCL8, MAL, RELB, SPRR3, S100A9, SRC, GAPDH, CXADR, ALOX5AP, IL1RN, TREM1, PPBP, TPM4, BCL2A1, HACD1, SELL, NFATC3, RPL36, UQCRH, KYNU, ATP6V1D,
KIF5C, HSPA1A, IKBKE, GALNT12, EIF2S3, SLC39A8, EIF2S2, CHI3L2, WDR7, ELL2, CDKN1A, PRPF4, TCL1A, TARBP1, HSPA5, ASNS, MMP12, CD59, PTPRO, CD3D, MMP9, CLTB, CCL20, CYBB, CEACAM5,
RAD23B, TM4SF1, NEBL, S100A12, IL32, LAMP3, CEACAM6, PLAUR, ANXA1, ADM, IFI44L, MVP, MRPS16, HSPD1, LGALS13, ATP5F1E, PLA2G2D, CHI3L1, ZNF91, CREB3L1, ZMAT3, SAT1, HMOX1, DSTN, ATF3,
KLF6, RUBCNL, SCARB2, RPL26L1, CCR7, RAB25, POLDIP2, BANK1, CREM, RALB, KRT13, TARP, RCAN1, MS4A1, CD52, ZNF43, LRRN3, PITX1, ITK, GDI2, ZIC1, LYZ, PLBD1, HSP90AA1, GOT2,
S100A2, ATP5F1C, EIF5, KLRK1, KLF3, BMP7, PLEK2, TCF7, FABP7, LTB, CEMIP, RHCG, RPL35, LZTS3, LCP1, ARHGEF3, UPK1B, SUSD4, ASCL1, CD55, TGFB1, U2AF1, CSTB, ABITRAM, IARS1,
TNIK, CNPY3, TFRC, GOT1, SLPI, NSA2, LAT2, SOBP, PFKL, CNN2, SLC7A5, DEFB4A, RPL14, EHD1, CAPG, TSPAN31, KRT6A, REEP5, KRT18, NQO1, TNIP1, ATP5PF, CYP27B1, FCN1, PRKCH,
TESC, ISG15, JUNB, SCEL, RPS27L, C1orf54, S100P, COL2A1, CHIT1, CCR5, ATP5PD, CBS, PSMD4, HOMER1, RPL26, CHAC1, CD19, CAST, SLC7A11, TNFSF4, VDAC2, TMPRSS4, RAN, BCL11B, RPS26,
SLC6A4, DDX21, SYT17, GNA13, HSPA8, HBD, CGGBP1, SLN, ZNF117, MUC5B, GFAP, PLEKHO1, NPM1, SLC1A1, PTBP3, IPCEF1, SPIB, PF4, ERP44, GM2A, TRIM16, TIMM8B, IL1RAP, CDA, SRPRB,
RNF125, PIP5K1A, IL2RG, CA2, CCT4, CRNN, ARAP2, AIF1, MPO, SPRING1, CD83, PDIA3, C5AR1, DEFB1, AP1G1, SLC2A1, PSMA7, IRAG2, PEAK1, HSPB1, CLDN7, TAGLN2, EDF1, OAS2, HSPE1,
FAM162A, DLST, PRB4, TXN, KCNS1, PRAME, MCL1, RPS14P3, APOBEC3A, UBE2NL, DNAJC7, CD177, LMO3, GPSM3, FSTL3, OAS1, OGA, IL21R, EEIG1, BAMBI, WAC, PI3, PSMB7, AIM2, MRPL18

Decreased expression (248):
RPS4Y1, ADIRF, AKR7A2, GNAI1, DPYSL2, OSR2, ARHGAP29, RBPMS, CAV1, ANPEP, C2CD2, TPSAB1, SFRP1, IGFBP6, ADH1B, DCPH1, APOD, KANK2, NID1, HOXC6, ISLR, PDGFRL, EIF1AY, KDM5D, RNASE1,
COL14A1, TPPP3, NPY1R, KRAS, RAPGEF5, RPS6KA5, MYO5C, PMP22, CFH, VCAM1, HEPH, OXA1L, HMGB3, VPS13C, PUF60, ST6GALNAC2, DHCR24, TXLNA, FGF13, PDZK1, ENPP2, SLC37A4, INSIG1, MEIS2, PPP1R13B,
FBLN1, EREG, LEPR, MDK, FASN, CEP170, RAD51AP1, KIAA0930, FABP6, PDE2A, CLEC3B, TOB1, BICC1, TAC1, SAP30, SYT1, GAS6, IL7, CHEK2, ACADVL, LACTB2, PLPP3, CHRDL1, RAMP1, DACH1,
DDHD2, TAX1BP3, ADAM9, SACS, FKBP1B, ADCY9, CCDC92, NEFH, TBC1D9, NFIB, PAPSS1, RARRES1, MATN2, CAV2, SORBS1, RAPSN, SGMS1, MFHAS1, PFKFB3, NOTCH2, KAZN, CHN1, ADGRG6, EFNB2, RAB40B,
CDC42EP3, CLU, RBBP8, GATA2, TFAP2C, THY1, ZMIZ1, ACE2, TMT1A, DGLUCY, GMPR, TNS1, SYBU, LY6E, LGR4, CRIM1, TARDBP, WDR13, PCK1, PDLIM4, PRDX2, AZGP1, HELLS, SELENOP, PDZRN3,
IDH2, RBM3, NNMT, ECHDC3, CD36, SLIT2, MSMB, DEGS1, RECQL, CDC42EP4, PIR, OGN, SUB1, TBX3, GATA3, SEMA3C, AKAP1, PDGFRA, CAVIN3, LGR5, ACAT1, BNIP3, ISL1, RCAN2, CEP350,
NR2F2, PAXIP1, ABCB1, NAA40, TULP3, CRABP2, PENK, SNX7, GBA1LP, PTP4A2, AHR, CCNB2, SPARC, NPM3, CEP15, ACKR3, TMEM47, SEMA4C, ABCD3, LUC7L3, PDZD2, TSPYL5, PLTP, LCE2B, SELENBP1,
CAMKK2, NCOA2, RECK, CALML5, PAFAH1B1, RTN3, C2CD5, TST, PLAGL1, TGFB1I1, CCP110, JCHAIN, SQLE, PIP, SLC3A1, FABP4, XK, AKR7A3, ANKRD11, CXCL6, ARL4A, TENT4A, APOB, ITGA7, RPA1,
ARHGEF40, SCD, SEMA6A, FBLN5, KLF11, WDTC1, GATM, MSLN, ACAD8, EOGT, MYB, COQ8A, NEFM, CPT1A, LHFPL6, PRC1, DNAAF5, RTN2, SEPTIN10, PLCB3, FRZB, MERTK, KLK5, CPB1, TRMT11,
PKP2, PLAAT4, CAVIN1, PRKAR2B, IGF1, FIS1, PRSS12, IFT74, SPON2, TRAF5, SHMT1, SKP2, BMI1, CRYBG1, REG3A, MICU2, ERLIN2, GNAL, SV2C, EHHADH, DNMT1, COL15A1, WDR47

Gene set: KMT2E
lysine (K)-specific methyltransferase 2E. This gene is a member of the myeloid/lymphoid or mixed-lineage leukemia (MLL) family and encodes a protein with an N-terminal PHD zinc finger and a central SET domain. Overexpression of the protein inhibits cell cycle progression. Alternate transcriptional splice variants have been characterized. [provided by RefSeq, Jul 2008] (NCBI Entrez Gene Database, 55904)
Link: https://ncbi.nlm.nih.gov/gene/55904
